Methylprednisolone succinate_NCI-H2347
Homo sapiens, Harmonizome dataset Tahoe Therapeutics Tahoe 100M Perturbation Atlas

Methylprednisolone succinate perturbation in NCI-H2347 cell line (Tahoe Therapeutics)

Set type: drug perturbation
Association: gene-drug perturbation associations by differential expression of gene following drug perturbation
Measurement: gene expression by RNA-seq

Increased expression (100):
FN1, ITGA2, LPP, GAPDH, SAMD4A, NAV2, HSP90B1, APLP2, EFNA5, PLEC, STAT1, HNRNPA2B1, FNDC3B, PARP14, MYH9, SQSTM1, ZSWIM6, AHNAK, LIMCH1, NDRG1, GRB10, DSPP, EXT1, CANX, TRIO,
PTK2, VCL, CTSB, IFI16, ENO1, EEF1A1, LAMC2, RNF213, SMAD3, P4HB, ERO1A, HSPA5, HSP90AB1, FHIT, ANXA2, DDX60, IQGAP1, YWHAZ, EIF2AK2, CALR, RAD51B, PLOD2, SLC5A3, WSB1, FLNB,
ARHGAP20, DDX60L, PALLD, MACF1, HSPA8, MYL6, FBXO32, TPM4, DDX3X, MYO1E, IFIT3, MX1, ATXN1, SPTBN1, RIGI, EEF1G, OSMR, PDLIM5, TUFT1, ABTB2, SEC31A, DYNC1H1, PPARD, PRKCA, ZC3HAV1,
OAS3, CTNNB1, DSCAM, BZW1, SEPTIN9, GOLGB1, MICAL3, STEAP4, KIAA1217, MX2, ADAR, ASPH, RCOR1, FBXO34, CD47, FNIP1, HERC5, MCL1, QSOX1, WARS1, ARRDC3, MGAT5, IFI6, LAMB3, OGA

Decreased expression (100):
TMSB10, FTL, POTEF, PABPC1, RNF145, KMT2E, RBM25, EIF1, PTMA, GOLGA4, BHLHE40, SLC38A1, HMGA1, CCNL1, GARS1, COPA, RPS19, NPEPPS, STRN3, NPM1, DYRK1A, SOX4, RPL35A, TSC22D2, MAP4K5,
FAM3C, LOC102724023, JMJD1C, RPL32, QKI, EPS8, MT2A, NUCKS1, PRRC2C, USP3, TMSB4X, S100A6, SREK1, HSP90AA1, TMEM263, VIM, G2E3, SREK1IP1, KDM5B, AREG, TAF1D, RPL36, TRA2A, NIPBL, RLF,
CNOT2, TFG, PFN1, UBE2D3, RSRC2, MATR3, LUC7L3, CDK17, PRRC1, COXFA4L3, ARID4B, UGCG, AZIN1, NR3C2, SRRM1, CSTB, LMAN1, DHX9, MARCHF6, VEZT, ARHGAP29, SEC24D, RPS14, PIM3, TOP1,
SETD5, EIF5B, LY6E, PPDPF, DSTN, NOP58, DDIT4, UBE2B, CBX3, RPRD2, LCORL, RPS6, ZFP36L1, RBM27, RPL18, FBXO11, SCD, RPL23, RBM39, ASTN2, TARS1, CENPE, RPL5, SEMA3A, RPS3
